Gene list: JTE 013
Species: Homo sapiens
Database: Harmonizome dataset DeepCoverMOA Drug Mechanisms of Action
Link: https://pubchem.ncbi.nlm.nih.gov/compound/10223146
Set type: drug perturbation
Association: gene-small molecule associations by differential expression of gene following small molecule perturbation
Measurement: protein expression by mass spectrometry

High expression (100):
CELSR3 ALK DENND4B PTPRB ADCY10 TIGD1 DCHS1 HMCN1 WWC3 GALNT5 SLC16A6 CYP24A1 MT2A ZSCAN26 OIP5 GVINP1 ALDH1A3 STC2 ZC3H12C B4GAT1 NR1D2 CCDC9B MKRN4P DSCAM RAD52
PLA2G6 PPP4R4 TMEM106C MT1X GDF15 PDGFA ZNF189 ALG8 IFIT3 MT1E PRAG1 LARP6 TET2 SMAD3 TBP E2F2 TMEM179B CTDNEP1 ANAPC11 NDUFA11 GTPBP2 MT1L SEL1L3 FBLIM1 RBCK1
CUL7 TMEM200A ULBP1 OSTM1 MRPL52 PROSER3 ALDH1A2 FOSL1 CYBA DUSP4 TRIM9 ABHD17B SLF1 OTUB2 STX1A ADGRF1 SVIP ZNRF2 B4GALNT1 SAXO6 ZFP36L1 SETD3 SERPING1 GTF3A PRKRIP1
TTC17 C11orf68 KLHL5 PSMB9 ABAT ZNF205 RNF41 SLC20A1 PABPN1 DHRS3 TNFRSF6B FASTK TRIB3 JUN SELENOK ODC1 ARMC7 TRIM62 MPV17L2 GPR180 PRRX2 NDUFA3 PSEN2 EIF3C B3GALNT1

Low expression (99):
FGGY, AHR, FDFT1, STARD4, FGB, ELK3, TAPT1, FAM171A1, TSPAN3, FAM117B, MSMO1, ZNF518B, PFKFB1, DUSP6, ARID5B, FN1, CDKN1A, FXN, PROS1, KITLG, JAG1, SLC29A2, POMGNT1, ARL16, SLC1A3,
BHLHE40, DNAJC24, MCFD2, SOX4, SS18, KDELR2, CFAP47, ZNRD2, SLC25A36, CHST7, SATB2, E2F1, ENTR1, S100A14, DBI, IRF5, TSEN15, SCD, ZNF594, SLC37A4, TVP23C, ZMAT3, ATP11A, DHRS2, HMGCS1,
TECPR1, ZC3H12A, HSPG2, PPTC7, SGK3, CD320, SQLE, FAM193A, ADAT3, KRT222, FTL, ZNF469, TMCO6, UQCRH, MXRA7, CLDN3, EVL, GALT, MTHFR, CNTNAP1, NARF, FKBP2, DPCD, ACSM3, ELK4,
ZFP36, CYTH2, MYO15A, VAV1, ANKS6, PSAP, TMEM51, PEF1, MOCS1, F10, NEDD4, SH3BGRL, TK2, TMEM98, SPIDR, EPHA1, LSM5, MEGF8, CALM2, ARHGAP22, LDLR, KALRN, GID4, CLSTN1
